# Erk1 Maintains Integrity Endothelium GSE130737 1

Organism: Homo sapiens
Source: Enrichr library RNAseq Automatic GEO Signatures Human
Set type: genes differentially expressed between conditions of a GEO RNA-seq study

Up-regulated or higher (250):
SH3PXD2A, NPM1, PCDH12, ANP32A, MAPKAPK3, TOP1MT, MME, PREX1, TOMM34, PRSS3, KHSRP, PRXL2A, GIMAP7, MCM6, UBL4A, TSR1, SORD, BMERB1, C2CD4A, CYP1A1, STEAP3, FYN, CDC42EP3, ECHDC1, SF3A3,
SMARCD2, KCTD15, TMEM71, CHST7, CTSK, SOCS3, LDHA, ADORA2A, NRROS, POU2F2, LXN, HNRNPF, METTL13, CLEC2B, LIPG, RBM14, CYB5D1, PDCD2, TBC1D30, FRY, RALB, CSGALNACT1, TSPAN5, DNAJA3, IL6R,
ANKS6, NAB2, WDR3, CD44, MMP10, HNRNPC, WDFY4, CSTF2, SSBP3, GGT5, SHMT2, CYB5R2, UHRF1, IVNS1ABP, AGPAT5, PISD, ECM1, RDH10, GIMAP1-GIMAP5, TMCC3, SELENBP1, CTSS, EXTL2, TRIM8, SF3A1,
EGR1, NLRC3, PRR5L, FAM174B, CCNA1, VWA5A, PTPN7, DENND2B, PSMD2, UTP18, HTRA3, CXCR4, XRCC6, HMGA2, UTP14A, PHGDH, NR2F1, NONO, PKIA, LDHB, ADD3, RUVBL1, HEY1, CLDN7, NECTIN1,
PEG10, TUBA4A, EIF2B2, SLC20A1, RGS4, STIM2, PUS7, THEM4, NSUN2, TRAP1, HNRNPA2B1, U2AF2, TPBG, CLDN5, AASDHPPT, ASB9, THY1, AP1B1, IPO4, EFTUD2, APOBEC3C, ETS2, SLCO4A1, CFDP1, ARHGAP4,
SELP, HSPA14, MAPK3, CST1, MGST2, JUNB, RPSAP52, HNRNPR, ADAMTS4, SMAD3, AEBP1, HNRNPM, KLRG1, PPIF, ETV5, TSPAN15, ANGPT2, NUCLEOLIN, HMGB1, CPXM1, CYP26B1, C1QTNF6, CTSB, MED28, STK10,
APEH, WDR77, GIMAP4, DLL4, HDDC2, TTLL12, MCM7, ADAMTS9, NRGN, MAP2K6, PLCL1, GMFG, IL33R, IL16, MAP2K1, PHLDA1, TWNK, WDR43, CPA3, MCM4, EHMT2, TMEM88, SERPINB2, KIAA0040, DUSP4,
WSCD1, HNRNPA1, GNL1, EFNB1, GABBR2, MCM3, ADSS2, SSRP1, FAM124B, GPC1, RRS1, HNRNPH3, PIK3CG, TMEM156, NAGS, CDCA7L, RAB38, SH3BP5, IFNAR2, TEX10, TFAM, SLC43A1, CHST1, SOX18, MSMP,
TBC1D8, BCL2A1, CTSC, ABHD17C, RPP25, MCM2, TIMP1, MARS2, GIMAP8, NOL11, DOK4, PARP1, CRTAP, PLAUR, HMGA1, BCCIP, SRPX, NOS3, NOTCH4, NASP, ETV4, CD40, NAT10, KIF21B, DUSP6,
ALDH9A1, HK2, MAPK1, SLC25A5, CYYR1, MYO7A, SLC27A3, ING5, MTHFD2L, GIMAP6, PRPF38A, STAT5A, MAP4K2, NR5A2, SLC43A3, MTA2, KCNC4, HSPA9, RP11-673C5.1, AGFG2, GIMAP1, SEPTIN9, RPF2, CACYBP, HLX

Down-regulated or lower (250):
ABCA3, ABI3BP, ACTN1, ADARB1, AJUBA, ALCAM, ANKRD1, ANXA3, ANXA6, APBA1, APOLD1, ARFGAP3, ARHGAP10, ARMCX3, ART4, ATF3, ATP11B, ATP6AP1, ATP7B, ATP8B1, BCAP29, BDNF, BICD2, BMP4, BOK,
BST1, CALD1, CALHM5, CCDC50, CCN1, CCN2, CCND2, CD274, CDH13, CDH2, CDH4, CDIP1, CDK14, CDR2, CDS2, CEACAM19, CELF2, CFAP251, CH507-42P11.8, CHST14, CHSY3, CLEC14A, CNKSR3, CNN3, COL25A1,
COL5A1, COL5A2, COL8A1, CPPED1, CSRP1, CYTH3, DAPK3, DCBLD2, DDAH1, DENND5A, DKK3, DLC1, DMD, DRAM1, DSTN, DUSP3, DUSP8, EDIL3, EHD2, EIF2AK3, ENC1, EPB41L1, EPB41L3, EPHB1, ERBB2,
ERLEC1, ERO1A, ERRFI1, EXT1, FADS3, FAM114A1, FAM91A1, FBXO32, FHL1, FILIP1L, FLNA, FLT4, FOSL2, FSTL3, GADD45B, GALNT10, GANAB, GAS6, GDF6, GDI1, GFPT1, GGH, GLIPR1, GLRB, GNG12,
GOLGA2, GOLT1B, GPR176, HABP4, HBEGF, HTRA1, HYI, IGFBP3, IGFBP7, IL32, IL4R, ILK, ITGA10, ITGA5, ITM2A, JAG2, KALRN, KCNK6, KDELR2, KDELR3, KHNYN, KITLG, KRT80, LAMB2, LASP1,
LGALS3, LIMS2, LMO7, LOXL4, LSS, LYPD1, MAFK, MAGED1, MAOA, MAP1LC3B, MAP2, MAP7D3, MARCHF4, MATN2, MB21D2, MCTP1, MEF2A, MERTK, MESD, MICAL2, MN1, MPZL2, MTMR10, MYL9, MYORG,
NCKAP5, NEDD4L, NEDD9, NEXN, NFATC4, NFE2L3, NMT2, NOG, NUCB2, OPTN, ORMDL3, P2RX4, P3H2, P4HA1, P4HA2, PALLD, PDGFC, PELI1, PERP, PFKP, PGM3, PICALM, PIP5K1C, PKP2, PLD3,
PNMA2, PPP1R13L, PPP2R5B, PRICKLE1, PRSS23, PTPN21, PTPRF, PTTG1IP, PVR, PXDC1, RAB23, RAB2A, RAB5A, RAMP2, RASGRF2, RCN3, RIT1, RND3, ROBO4, RP5-1187M17.10, RRAS, RRBP1, RSPO3, RSU1, RUSC2,
SAMD4A, SDC2, SDC4, SDK1, SERPINE1, SERPINE2, SLC12A4, SLC17A5, SLC20A2, SLC25A4, SLC33A1, SLC39A6, SORBS2, SPINT2, SPSB1, STX12, SULF1, SULF2, SWAP70, SYNE1, SYNPO, TAGLN, TBC1D9, TCIM, TENM3,
TGFB2, TGFBR1, TM6SF1, TMBIM1, TMED2, TMEM184B, TMEM217, TMEM65, TMEM87B, TMTC1, TNFAIP1, TNS3, TPM1, TPM4, TSPYL5, TUFT1, UGCG, ULK2, UVRAG, WARS1, WBP4, WIPI1, YIPF5, ZDHHC16, ZDHHC2

Study: GSE130737
